Belumosudil_NCI-H1573
Homo sapiens, Harmonizome dataset Tahoe Therapeutics Tahoe 100M Perturbation Atlas

Belumosudil perturbation in NCI-H1573 cell line (Tahoe Therapeutics)

Set type: drug perturbation
Association: gene-drug perturbation associations by differential expression of gene following drug perturbation
Measurement: gene expression by RNA-seq

Increased expression (100):
EGFR, MYH9, TOP1, PABPC1, HNRNPU, GCLC, SMAD3, KCNMA1, THSD4, NAMPT, CES1, TXNRD1, HSP90AB1, RPL7, HSP90AA1, PLEC, CXCL8, PTMA, RPS3, MKI67, CAPZA2, MCL1, PRRC2C, RNF145, LAMB3,
DSPP, MACF1, GRAMD1B, MT2A, ARRDC3, AKAP13, SEMA4B, PCBP2, FAM13A, HNRNPA1, GPAT3, KTN1, NPM1, ARGLU1, DNAJC5, RPL19, SLC38A1, TNFAIP3, TNIP1, ANKRD11, PPP1R15A, APLP2, HSP90B1, MSN, CSNK1A1,
ACSL3, ERRFI1, ATP13A3, SRRM2, ERO1A, ENO1, SLMAP, KMT2E, RPL3, HNRNPA2B1, HYOU1, EIF1, MAP4K4, NAP1L1, HIVEP2, EEF1G, FNDC3B, EEF2, RPL37A, CSDE1, HSPD1, KANSL1, ZFC3H1, XRN2, CPE,
NDE1, SOD2, ZNF292, HOOK2, RPL4, TPT1, YTHDC1, PPP2R2A, FHIP1A, CD163L1, TPM3, NCKAP1, ANXA5, RPS12, CLU, EEF1A1, RPS8, SHB, HSPA8, RPL11, RPS25, PTPN12, MATR3, NFKBIA, KDM6A

Decreased expression (100):
GAPDH CD55 EGR1 OSMR SEMA3C ARIH1 LOC112694756 LMO7 NABP1 BLZF1 TMTC2 PATJ FTH1 GPRC5A TMSB10 NSUN6 PHLDB2 DDX17 INTS6 NBEAL1 TRAPPC9 SLC38A2 ZBTB20 CAV1 MORF4L2
NR4A3 DSCAM CCSER1 NPC1 AGO2 ACTG1 EYA2 SRGAP1 LGALS12 NCOA7 NR4A1 ELL2 IGFBP3 RIMS2 EFNA5 ZMYND8 FAAH2 ABL2 UGGT2 LRBA SEC31A ZSWIM6 GBE1 CEACAM5 MGAT4C
GM2A FOXP1 DOCK5 AGR2 TJP1 VCL MT1X LAMA4 GNB1 ABLIM1 SEC24A HLA-B CBL NR4A2 TRIM56 FZR1 CCND1 PACS1 MAML3 OXSR1 SP100 MYO1E SPDYA PKM TPTEP2-CSNK1E
ARF1 ZBTB25 MYO9A SYAP1 EHBP1 RABGEF1 CYSTM1 AP1G1 SIK3 ANKHD1 FBXO11 ST14 TMEM263 NTN4 TAOK1 WSB1 SLC25A37 PTGS2 STAU2 WNT2B BPTF COPA PCED1B BRIP1 ADAM32
